Gene set: Palmatine (chloride)_NCI-H1573
Species: Homo sapiens
Database: Harmonizome dataset Tahoe Therapeutics Tahoe 100M Perturbation Atlas
Description: Palmatine (chloride) perturbation in NCI-H1573 cell line (Tahoe Therapeutics)
Set type: drug perturbation
Association: gene-drug perturbation associations by differential expression of gene following drug perturbation
Measurement: gene expression by RNA-seq

Increased expression (100):
- GRAMD1B (GRAM domain containing 1B)
- PM20D1 (peptidase M20 domain containing 1)
- TXNRD1 (thioredoxin reductase 1)
- DOCK5 (dedicator of cytokinesis 5)
- SLTM (SAFB like transcription modulator)
- TBC1D22A (TBC1 domain family member 22A)
- PDE4D (phosphodiesterase 4D)
- LAMA4 (laminin subunit alpha 4)
- LRBA (LPS responsive beige-like anchor protein)
- DYNC1H1 (dynein cytoplasmic 1 heavy chain 1)
- SHANK2 (SH3 and multiple ankyrin repeat domains 2)
- GCLC (glutamate-cysteine ligase catalytic subunit)
- TOP1 (DNA topoisomerase I)
- ATP2B1 (ATPase plasma membrane Ca2+ transporting 1)
- BCAR3 (BCAR3 adaptor protein, NSP family member)
- SMYD3 (SET and MYND domain containing 3)
- PITPNC1 (phosphatidylinositol transfer protein cytoplasmic 1)
- HNRNPA2B1 (heterogeneous nuclear ribonucleoprotein A2/B1)
- ITGB1 (integrin subunit beta 1)
- CES1 (carboxylesterase 1)
- MCL1 (MCL1 apoptosis regulator, BCL2 family member)
- LGALS12 (galectin 12)
- RICTOR (RPTOR independent companion of MTOR complex 2)
- SEMA3C (semaphorin 3C)
- MYOF (myoferlin)
- THSD4 (thrombospondin type 1 domain containing 4)
- NPAS2 (neuronal PAS domain protein 2)
- NR4A3 (nuclear receptor subfamily 4 group A member 3)
- NR3C1 (nuclear receptor subfamily 3 group C member 1)
- CEMIP (cell migration inducing hyaluronidase 1)
- FAT1 (FAT atypical cadherin 1)
- PCBP2 (poly(rC) binding protein 2)
- APLP2 (amyloid beta precursor like protein 2)
- RERE (arginine-glutamic acid dipeptide repeats)
- MAML3 (mastermind like transcriptional coactivator 3)
- PTK2 (protein tyrosine kinase 2)
- USP34 (ubiquitin specific peptidase 34)
- NTSR1 (neurotensin receptor 1)
- VPS13B (vacuolar protein sorting 13 homolog B)
- DSCAM (DS cell adhesion molecule)
- SCEL (sciellin)
- SMAD3 (SMAD family member 3)
- SLC7A11 (solute carrier family 7 member 11)
- IMMP2L (inner mitochondrial membrane peptidase subunit 2)
- OGA (O-GlcNAcase)
- TNFAIP8 (TNF alpha induced protein 8)
- TRAPPC9 (trafficking protein particle complex subunit 9)
- SFPQ (splicing factor proline and glutamine rich)
- LRP12 (LDL receptor related protein 12)
- SEPTIN9 (septin 9)
- CTBP2 (C-terminal binding protein 2)
- ATP1B3 (ATPase Na+/K+ transporting subunit beta 3)
- SIK3 (SIK family kinase 3)
- BIRC6 (baculoviral IAP repeat containing 6)
- RAB10 (RAB10, member RAS oncogene family)
- HUWE1 (HECT, UBA and WWE domain containing E3 ubiquitin protein ligase 1)
- EXOC6B (exocyst complex component 6B)
- GSK3B (glycogen synthase kinase 3 beta)
- ERC1 (ELKS/RAB6-interacting/CAST family member 1)
- TSC22D2 (TSC22 domain family member 2)
- PUM2 (pumilio RNA binding family member 2)
- RUNX1 (RUNX family transcription factor 1)
- ZNF148 (zinc finger protein 148)
- ITGA2 (integrin subunit alpha 2)
- PHLDA1 (pleckstrin homology like domain family A member 1)
- BRWD1 (bromodomain and WD repeat domain containing 1)
- PTPN12 (protein tyrosine phosphatase non-receptor type 12)
- NCKAP1 (NCK associated protein 1)
- FOXP1 (forkhead box P1)
- HSP90AA1 (heat shock protein 90 alpha family class A member 1)
- SIPA1L1 (signal induced proliferation associated 1 like 1)
- STRN3 (striatin 3)
- UBR5 (ubiquitin protein ligase E3 component n-recognin 5)
- YWHAZ (tyrosine 3-monooxygenase/tryptophan 5-monooxygenase activation protein zeta)
- VEGFC (vascular endothelial growth factor C)
- HIVEP2 (HIVEP zinc finger 2)
- WWOX (WW domain containing oxidoreductase)
- BNIP3L (BCL2 interacting protein 3 like)
- ARID1B (AT-rich interaction domain 1B)
- ELL2 (elongation factor for RNA polymerase II 2)
- NFAT5 (nuclear factor of activated T cells 5)
- SHB (SH2 domain containing adaptor protein B)
- ITPR2 (inositol 1,4,5-trisphosphate receptor type 2)
- ATP13A3 (ATPase 13A3)
- UBA6 (ubiquitin like modifier activating enzyme 6)
- ERBIN (erbb2 interacting protein)
- EZR (ezrin)
- NRDC (nardilysin convertase)
- MYCBP2 (MYC binding protein 2)
- SRGAP1 (SLIT-ROBO Rho GTPase activating protein 1)
- RIMS2 (regulating synaptic membrane exocytosis 2)
- CSNK1A1 (casein kinase 1 alpha 1)
- ANKRD17 (ankyrin repeat domain 17)
- MAP3K20 (mitogen-activated protein kinase kinase kinase 20)
- IRS2 (insulin receptor substrate 2)
- EXT1 (exostosin glycosyltransferase 1)
- YTHDC1 (YTH N6-methyladenosine RNA binding protein C1)
- FBXL17 (F-box and leucine rich repeat protein 17)
- MYH9 (myosin heavy chain 9)
- VCL (vinculin)

Decreased expression (100):
GAPDH, ERO1A, TMSB10, NDRG1, EGR1, CEACAM6, TPT1, S100A10, LAMC2, RPL35A, LOC112694756, RPS24, PTMA, HSPA5, EGFR, HSP90B1, CAV1, FTL, RPS25, RPLP1, CEACAM5, ZMYND8, RPL34, MT2A, SEC61G,
LRP1B, CXCL8, RPL31, AHNAK, CST3, RPS6, PTPRM, SLC38A1, ANKRD12, B2M, HLA-B, SEMA4B, GPRC5A, GM2A, RPS19, TRIM56, ACTG1, ATP1B1, BTG1, RPL23, RPS12, LDHA, RPL37A, NCOA7, CD55,
LAMB3, RPS23, ERRFI1, IER3, RPS8, RPS27A, RPS27, RPS3, IGFBP3, EIF1, GNAS, FTH1, PTGS2, BZW1, RPL37, RPL19, RPS14, H1-0, RPL11, AHNAK2, ANKRD10, MYL12A, RPL4, SRRM2, PKM,
MYO1D, AGR2, SOD2, JUN, RPS17, DSG2, BIRC3, KRT7, GNB1, RPL30, COXFA4L3, RPS21, AKAP12, FNIP1, SLC25A37, NR4A2, SCD, RPL8, PDIA3, KRT8, IGFBP5, ARMH4, ANGPTL4, ARF1, RACK1
